EGFR DRUGACTIVATION HUMAN GSE22288 SAMPLE 1876
Homo sapiens, KEA3, kinase perturbations GEO library

Content: genes that change after a single kinase is perturbed (GEO study)

Genes (279):
AARD, ADCY3, ADGRF1, AGR2, ANTXR1, AOPEP, AQP3, ARHGAP15, ARHGEF17, ARID5B, ARRDC3, ARRDC4, ATF3, ATOSA, ATP13A4, ATP6V1B1, AZGP1, BAG1, BBOX1, BCL2L11, BHLHE41, BICC1, C1orf116, CA13, CALCOCO1,
CASP1, CASTOR2, CATSPERB, CCDC80, CCN1, CCN2, CD14, CD180, CD24, CD82, CDC42EP3, CEACAM1, CES2, CFB, CITED2, CLCA2, CLDN1, CLDN4, COL12A1, CORO2A, CPA4, CPEB4, CRIP2, CTSA, CTSH,
CTSO, CTSS, CXCL1, CXCL10, CXCL16, CXCL2, CXCL8, CYBRD1, CYP1B1, CYP4Z1, DAB2, DAPK1, DDIT4L, DDR1, DENND2B, DEPTOR, DHRS3, DIO2, DOCK8, DUSP5, ECHDC1, EDN1, EFNA1, EGR1, EGR2,
EGR3, ELF3, ELOVL3, ENC1, EPB41L1, EXT1, F2R, FAM171B, FBXO32, FBXW10, FIBIN, FLJ16734, FN1, FOSB, FRK, GABRE, GABRP, GAN, GBP2, GBP3, GLCCI1, GPNMB, GRAMD1B, GRHL1, GRN,
GSTK1, HBEGF, HEG1, HERC6, HOXA5, ID2, ID3, IER2, IER3, IFIT2, IFITM1, IFITM10, IGFBP3, IRF1, ITGB6, JUN, JUNB, KCNK2, KDM7A, KITLG, KLHL24, KLK5, KLK7, KRT23, KSR1,
LAMA4, LEMD1, LIPK, LOC100287290, LRIG1, LXN, MACC1, MAP3K8, MARCKS, MEIS1, MFSD1, MIR205HG, MIR21, MIR221, MIR224, MIR23B, MME, MMP13, MMP7, MUC16, MYLK, NAALADL2, NABP1, NCCRP1, NCOA7,
NECTIN4, NEDD9, NFKB2, NFKBIZ, NR1D2, NR4A1, NR4A2, NREP, NT5C2, NTN4, PBX1, PC, PCDHB14, PDE5A, PDK2, PDK4, PLAAT4, PLAU, PLEKHS1, PLK2, PLPP3, PLXDC2, PPARGC1A, PRKAR2B, PRR5L,
PRSS23, PSCA, PTGFR, PTPN13, PTPN22, PTPRF, PTPRK, PTPRU, RAB26, RARRES1, RASGEF1B, RASL11A, RBM47, RDH10, RGL1, RHBDL2, RHOV, RIN2, RIPK4, RMND5B, RNASEL, RND3, S100A8, S100A9, SAMD12,
SAMD9, SAMD9L, SAT1, SATB1, SCPEP1, SELENBP1, SELENOP, SERPINB2, SERPINE1, SH3BP5, SLC11A2, SLC15A2, SLC16A7, SLC28A3, SLC2A12, SLC39A8, SLC46A3, SLC4A11, SLC6A14, SLITRK6, SMIM14, SNORD12C, SNORD13P2, SOD2, SOX4,
SSBP3, ST6GAL1, STAT2, STC1, STEAP4, STS, SUSD6, SYT12, SYTL2, TACSTD2, TC2N, TCN1, TEX9, TGFB3, TIGD2, TIMP3, TIPARP, TLE4, TLR1, TLR3, TLR6, TM4SF1, TMC4, TMC5, TMEM139,
TMEM45B, TMEM59, TMOD1, TMPRSS11D, TMPRSS4, TMT1A, TNC, TNFAIP2, TNFAIP3, TNFRSF11B, TNFSF10, TNS3, TP53INP1, TP53INP2, TP63, TRAFD1, TRANK1, TRIB1, TSHZ2, TXNIP, UBA7, VGLL1, VTCN1, WEE1, ZC3H12A,
ZFP36L1, ZNF608, ZSCAN31, ZSWIM6
